CPC007 A375 24H-ncgc00188537-01-10.0
Homo sapiens, Enrichr library LINCS L1000 Chem Pert

Set type: genes differentially expressed after treatment with a drug or compound
Resource: https://clue.io/

Up-regulated or higher (63):
ABI2, ABR, ADAMTS7, AMDHD2, APOE, ARHGEF3, ASAP2, ASMTL-AS1, ASPH, ATP2A3, BMAL1, BZW1, CCND2, CDKN2D, CEP104, CLTB, CNOT4, COX7C, DAP, DKFZP434A062, DMWD, DRAP1, EI24, ELOVL6, ERAP1,
FGFR3, FUT1, GARRE1, GHR, GJB3, GNPAT, GUF1, HTR5A, ITCH, ITGB4, KAZALD1, KDM3A, KRT12, LAGE3, LDAH, LHCGR, MAP2K2, MEIS3P1, MT1G, MTMR7, NALF2, NBR1, NCR3, NR0B2, ODR4,
P4HA2, PDE4DIP, PPIA, PRPF18, RAD50, TALDO1, TANC2, TBC1D1, TCERG1, TM9SF1, ZNF821, ZNF83, ZNF862

Down-regulated or lower (42):
MFSD1 ZNHIT2 FAH NPBWR2 APMAP ST3GAL6 ZNHIT6 LINC01565 DDX5 CCZ1 C6orf62 EID1 NRSN2 SNHG20 CSPG4 C8A DHRS12 ENPP1 CDH4 CARS2 CDC14B ANK2 HADHA CAPRIN1 GNAI3
CRB1 IGFBP1 FTH1P5 CD81 FH DNASE1 ZNF79 ZNF787 CAPNS1 ALDH3B1 RADX HLA-DRA CENPM IKBKE PPP2R5A TMEM230 CLN3
